Organism: Homo sapiens
Source: Enrichr library LINCS L1000 Chem Pert
Set type: genes differentially expressed after treatment with a drug or compound
Resource: https://clue.io/

Up-regulated or higher (135):
- ACTN2 (actinin alpha 2)
- ADH5 (alcohol dehydrogenase 5 (class III), chi polypeptide)
- ALDH6A1 (aldehyde dehydrogenase 6 family member A1)
- ANXA11 (annexin A11)
- AP1M2 (adaptor related protein complex 1 subunit mu 2)
- APOC4 (apolipoprotein C4)
- ARHGAP28 (Rho GTPase activating protein 28)
- ARPC2 (actin related protein 2/3 complex subunit 2)
- ASB4 (ankyrin repeat and SOCS box containing 4)
- ATP11B (ATPase phospholipid transporting 11B (putative))
- ATP2C1 (ATPase secretory pathway Ca2+ transporting 1)
- BATF (basic leucine zipper ATF-like transcription factor)
- BCAN (brevican)
- BCKDK (branched chain keto acid dehydrogenase kinase)
- BCL10 (BCL10 immune signaling adaptor)
- BLTP1 (bridge-like lipid transfer protein family member 1)
- C5 (complement C5)
- CA12 (carbonic anhydrase 12)
- CACYBP (calcyclin binding protein)
- CBFA2T2 (CBFA2/RUNX1 partner transcriptional co-repressor 2)
- CCDC144A (coiled-coil domain containing 144A)
- CCL18 (C-C motif chemokine ligand 18)
- CCL19 (C-C motif chemokine ligand 19)
- CD3E (CD3 epsilon subunit of T-cell receptor complex)
- CDHR1 (cadherin related family member 1)
- CFHR4 (complement factor H related 4)
- CLCN7 (Cl-/H+ antiporter 7)
- CNTN1 (contactin 1)
- COL8A1 (collagen type VIII alpha 1 chain)
- CPSF6 (cleavage and polyadenylation specific factor 6)
- CRTC3 (CREB regulated transcription coactivator 3)
- CRY2 (cryptochrome circadian regulator 2)
- CRYGA (crystallin gamma A)
- CRYGB (crystallin gamma B)
- CRYGC (crystallin gamma C)
- CSF2RA (colony stimulating factor 2 receptor subunit alpha)
- CXCL10 (C-X-C motif chemokine ligand 10)
- DDX19A (DEAD-box helicase 19A)
- DDX27 (DEAD-box helicase 27)
- DHRS2 (dehydrogenase/reductase 2)
- DIAPH2-AS1 (DIAPH2 antisense RNA 1)
- DLEC1 (DLEC1 cilia and flagella associated protein)
- DNAH9 (dynein axonemal heavy chain 9)
- DNAJC4 (DnaJ heat shock protein family (Hsp40) member C4)
- DPF2 (double PHD fingers 2)
- DPYD (dihydropyrimidine dehydrogenase)
- DSCR4 (Down syndrome critical region 4)
- DSG2 (desmoglein 2)
- EDA2R (ectodysplasin A2 receptor)
- EDNRB (endothelin receptor type B)
- EEF1D (eukaryotic translation elongation factor 1 delta)
- EP400 (E1A binding protein p400)
- EPN2 (epsin 2)
- ERC2 (ELKS/RAB6-interacting/CAST family member 2)
- ERLIN1 (ER lipid raft associated 1)
- FAM120A (family with sequence similarity 120 member A)
- FBXW10B (F-box and WD repeat domain containing 10B)
- FCAR (Fc alpha receptor)
- GADD45A (growth arrest and DNA damage inducible alpha)
- GAP43 (growth associated protein 43)
- GATA3 (GATA binding protein 3)
- GNB5 (G protein subunit beta 5)
- HCG4 (HLA complex group 4)
- HDGFL3 (HDGF like 3)
- HHEX (hematopoietically expressed homeobox)
- HLF (HLF transcription factor, PAR bZIP family member)
- HLTF (helicase like transcription factor)
- HNRNPH2 (heterogeneous nuclear ribonucleoprotein H2)
- HNRNPH3 (heterogeneous nuclear ribonucleoprotein H3)
- IFT122 (intraflagellar transport 122)
- KLK13 (kallikrein related peptidase 13)
- LDB3 (LIM domain binding 3)
- LINC00574 (long independently transcribed non-coding RNA 574)
- MTDH (metadherin)
- NAXD (NAD(P)HX dehydratase)
- NOTCH1 (notch receptor 1)
- OPCML (opioid binding protein/cell adhesion molecule like)
- PLS1 (plastin 1)
- PLSCR2 (phospholipid scramblase 2)
- PLXDC1 (plexin domain containing 1)
- PLXNA1 (plexin A1)
- PODXL (podocalyxin like)
- POLD4 (DNA polymerase delta 4, accessory subunit)
- POLR1HASP (POLR1H antisense, pseudogene)
- POLR2J (RNA polymerase II subunit J)
- PRB1 (proline rich protein BstNI subfamily 1)
- PRDX6 (peroxiredoxin 6)
- PSMA7 (proteasome 20S subunit alpha 7)
- PSMC6 (proteasome 26S subunit, ATPase 6)
- PTPRF (protein tyrosine phosphatase receptor type F)
- PUM2 (pumilio RNA binding family member 2)
- QTGAL (queuosine-tRNA galactosyltransferase)
- RBMS1 (RNA binding motif single stranded interacting protein 1)
- RFPL2 (ret finger protein like 2)
- RFX1 (regulatory factor X1)
- RGS5 (regulator of G protein signaling 5)
- RIMS2 (regulating synaptic membrane exocytosis 2)
- RNASEH2A (ribonuclease H2 subunit A)
- RPL18 (ribosomal protein L18)
- SEC61A2 (SEC61 translocon subunit alpha 2)
- SIKE1 (suppressor of IKBKE 1)
- SLC22A1 (solute carrier family 22 member 1)
- SLC22A5 (solute carrier family 22 member 5)
- SLC27A3 (solute carrier family 27 member 3)
- SLC29A1 (solute carrier family 29 member 1 (Augustine blood group))
- SLC30A10 (solute carrier family 30 member 10)
- SLC38A6 (solute carrier family 38 member 6)
- SLC38A7 (solute carrier family 38 member 7)
- SLC3A2 (solute carrier family 3 member 2)
- SNTB2 (syntrophin beta 2)
- SOD2 (superoxide dismutase 2)
- SOX11 (SRY-box transcription factor 11)
- SPINK2 (serine peptidase inhibitor Kazal type 2)
- SPPL2B (signal peptide peptidase like 2B)
- SQLE (squalene epoxidase)
- SRC (SRC proto-oncogene, non-receptor tyrosine kinase)
- SRGN (serglycin)
- SRPK3 (SRSF protein kinase 3)
- SSTR3 (somatostatin receptor 3)
- TFDP1 (transcription factor Dp-1)
- WDR26 (WD repeat domain 26)
- ZNF839 (zinc finger protein 839)
- ZNF84 (zinc finger protein 84)
- ZNF93 (zinc finger protein 93)
- ZNHIT1 (zinc finger HIT-type containing 1)
- ZNRF4 (zinc and ring finger 4)
- ZP2 (zona pellucida glycoprotein 2)
- ZPBP (zona pellucida binding protein)
- ZRSR2 (zinc finger CCCH-type, RNA binding motif and serine/arginine rich 2)
- ZSCAN12 (zinc finger and SCAN domain containing 12)
- ZSCAN16 (zinc finger and SCAN domain containing 16)
- ZSCAN5A (zinc finger and SCAN domain containing 5A)
- ZSWIM1 (zinc finger SWIM-type containing 1)
- ZYX (zyxin)
- ZZEF1 (zinc finger ZZ-type and EF-hand domain containing 1)

Down-regulated or lower (60):
AASS ABI2 AKT2 AP2S1 APOE ARHGEF10 ATP6V0C BLCAP BMP3 CDK10 CEP57 COLEC12 COLQ COPZ1 CTSL CYCS CYP2E1 DHDDS DPYSL4 DTNA ECEL1 EFCAB11 EPAS1 EPS15 FGFR3
GZMK HAVCR1 HTR3A HTR5A HUS1 IFFO1 IGF2R INVS ITPR1 KDM4C KRIT1 KRT12 MAP2K2 MEIS3P1 MT1G MTMR7 NBR1 NCR3 NPY NRF1 NRG1 OR7C1 OXSR1 PHKA1 PIGF
PKD1L1-AS1 PPP2R5B PRPF4 RNF34 SERPINA6 TM4SF1 TRIM38 UBR7 ZNF821 ZNF83

Set: CPC006 HCT116 6H-cyclosporine-10.0
